# KIAA1522

Organism: Homo sapiens
Source: CM4AI KOLF21J CRISPRi Gene Perturbation Atlas, Harmonizome

Up-regulated genes (255):
MYBPC1, SLC33A1, CAGE1, ANKRD60, S100A13, HRH1, GPR62, ENPP1, SLC9C2, C2orf92, CD69, NECTIN2, SLC25A34, BFSP2, CSF3, FBXO40, PNPLA1, SLC25A14, FAM240C, MYL4, TOB2, GREP1, ETFDH, C2CD4B, PF4V1,
CD226, RPS13, IGFL3, OR2AG2, FNDC8, IL12B, CFAP418, ALDH8A1, C9orf57, DCTN2, MORN5, PCNX3, NFU1, IRX4, RPL7A, SACM1L, ERN2, NEU4, HAL, KRAS, ACE2, COL20A1, KISS1, EBAG9, FCMR,
IFIT1B, ITGA10, PABPC1L2B, TEX46, CRYGB, PLA2G2A, PLET1, DRG1, SLC1A7, SOWAHB, TSHZ1, ZBTB16, OPTC, MPIG6B, PALMD, CLNK, ENKD1, TMED10, LGALS7B, ATP6V1G1, RANBP3L, EMILIN2, IFITM1, GPR6, TMPRSS11A,
PATE1, MTIF2, RPS9, ADGRD1, IFIT2, SLC26A9, TIGAR, VSX1, LRRC73, RCSD1, ERICH6, PRCD, SNRPD1, RPL13A, NTRK1, COL6A5, TMEM170A, CYP3A43, EPHA3, TMEM45B, NPPA, IMPA2, IFI27, CCDC187, SNAI2,
A3GALT2, PGPEP1L, AWAT1, AMPD1, ZBTB42, AZIN2, CATIP, SLC37A2, RPS14, RABEP1, PCSK1, APBB1IP, CRHBP, COL9A3, ATP13A4, TGFBI, SCGN, CACNA2D4, MED21, ANKRD55, PPP1R3G, SYNGR4, OR2AJ1, IHO1, SLC35D3,
TSGA13, ARHGDIG, DRC1, TRIM21, CCNH, FUNDC2, HM13, NFILZ, INSM1, FGFR1OP2, GAD2, SPMIP2, HFE, DEFB106B, FGF10, NUDT18, TLX2, RAB7B, RPIA, TFAP2E, NMUR1, MYH7B, SELENOW, APOBEC3A, SGCG,
USP50, RPS10, ITIH4, LY6G6C, CD163, NPIPB7, GPD1, CLEC2B, C2CD4A, ELFN2, ZACN, HAPSTR1, FZD3, BMP3, UTP14A, TPTE, ZIC4, PON2, ZNF674, CLCN1, TESK2, GAGE10, SLC26A7, ROGDI, MYOZ2,
STRC, MYPOP, SNRNP48, FPR1, ZSWIM2, ZNF17, PMPCA, GBP4, EBF3, P2RY13, TMEM52B, ERMN, PCMTD2, TRAPPC3L, RERGL, ZSCAN25, PSTPIP2, PTGER3, OR52A5, SPEF1, NXPH3, PLIN4, NIPAL4, ARHGAP25, GOLGA8T,
POLRMT, PIGZ, CLEC4A, PTPN22, PKD2L1, CALHM5, ZCCHC12, BORCS6, H3C14, PAG1, PCDHA7, ORM2, PITX3, MYL10, RNF39, IMP3, POLR1F, NDNF, S100A11, ADGRG1, CCR4, OR56A3, GDF6, RAD1, CD2BP2,
C2orf72, GML, FREM3, TXLNB, GNRHR, SYTL5, OR14A2, FKBP11, COX4I2, TMEM176A, TMEM132D, TMEM217, SPDYE8, CCNA1, FZD1, ARHGEF38, ZFP57, ARL2, FLACC1, GPAT2, GP1BB, MYL6, SRL, PSMC3, KCNT1,
LHX2, SLC4A1, OVCH1, CCNO, PRL
